GW-2580
Homo sapiens, Enrichr library LINCS L1000 Chem Pert Consensus Sigs

Set type: genes differentially expressed after treatment with a drug or compound
Resource: https://maayanlab.cloud/sigcom-lincs/#/Download

Up-regulated or higher (244):
FN1 DAPK1 IL10RB PLOD2 SELENOT YWHAE PLSCR4 TPM4 MAL SLC2A3 OPHN1 CLN5 DNAJC15 PDLIM3 AKR1A1 MRPS28 LY96 ADK PTPRD SPP1 CD9 MMP11 PLK2 RAPGEF5 FRMD4B
ZBED2 COMMD10 B3GNT2 FAP CPB1 ACTA1 GASK1B ZNF544 NAT1 TNNI2 PCNA SELENOF CD300A SPARC SULF1 IFITM2 RAB32 FGB TXNDC9 RBX1 PCTP ADM DNAJB9 SLC1A1 MRPS16
VEGFA LPAR6 CD86 NSL1 TCEAL1 LPAR1 SIK1 IL6ST LCN2 P4HA1 IKZF1 TFPI SOX10 ATF3 ZNF134 PRDX3 PTGER4 MYCN NDUFAB1 CD14 RGS1 ALCAM MAFF SRGN GPR65
TNNI1 QRSL1 TMEM47 SNX10 SLC39A8 CTSK RTP4 BCL2A1 DIO1 SGPP1 AGTR1 NR4A1 AGL RPS4Y1 RHOH SLN HMGB3 PCLAF NOX4 ISG20 PEX2 EAPP GPX1 TNNC2 YIPF5
LST1 CYTIP GLIPR1 LXN SAMSN1 TSPAN6 IFI6 FST TMEM14B ARHGDIB LSM1 NEDD9 DAZAP2 MMP12 CAMK2N1 GOLT1B ADAMTS1 ITGAE ACP5 PLIN2 LACTB2 CXCL2 P4HTM ALOX5AP CD48
ICAM2 CDH2 SLC35A5 DOCK4 PDE4B LMBRD1 COLEC12 MSMO1 HLA-DRA PDE4DIP TRAM1 IER3IP1 JPT1 GPNMB OLR1 RARRES1 TCIM DDX3Y DIPK1A TTN OXA1L DNAJC12 EMX2 GTPBP8 FAM13A
LAPTM5 THBS2 CXCL11 TM2D1 CXCL3 TMEM14A RAMP1 CLDN7 SLC38A2 SAT1 ARL6IP5 KCNJ2 TBX3 GSTO1 CTSS GRB7 ID4 LYPLA1 WFDC2 EAF2 MRPL48 RSL24D1 CASP1 CRIP1 RSAD2
TGIF1 EIF1AY DUSP10 NDFIP1 EVI2A C1QTNF3 NDUFB5 SLC47A1 FCGBP PDGFRL CTSH CXCL8 KDM5D RBM7 P2RX5 MAP7 MME NNMT MB COL10A1 MYL1 THBS1 LAMA3 ATP5F1C KMO
PRRG1 TMEM59 LIPA SLA BIN1 SQOR SGK1 GUCY1A1 ACTN2 RBM3 CASP4 SLC27A2 TXNDC15 SLC34A2 GADD45B RNF144A SELENBP1 CD74 VCAN EFNA1 TMEM230 DAB2 ARHGAP15 PRUNE2 INHBA
RMND1 CFH CKS2 TRIB2 ZNF586 ATP6V1D CFI CASP10 LSP1 DPH5 MLX JMJD6 RGCC RHOB ENO3 SPON2 LYZ APOC1 TOX3

Down-regulated or lower (243):
AACS ABCC1 ACKR1 ACOT7 ACTG2 ADAR ADGRL2 AHNAK AHNAK2 AKR1B10 AKR1C1 AKR1C2 ALDH2 ALDH3B2 ALOX15B ANKRD11 ARNT2 ASAP1 ASAP2 ATP1A1 AUTS2 BAG6 BEX1 BMP4 BRD2
BRD4 BTBD3 CACNA1A CALML5 CBX6 CD40 CDA CDK16 CDK5RAP3 CDSN CES1 CFD CHD4 CHGA CHGB CHRDL1 CHST2 CIAO3 CLCA2 CLK2 COCH COL2A1 COL7A1 CPSF1 CRCT1
CRISP3 CRISPLD2 CRYBG1 CSRP2 CUL1 CUL3 CYP1B1 CYP26B1 DCLK1 DDX11 DDX3X DHRS2 DNAJA3 DNAJC2 DSC1 DSP EDC4 EFNB2 EIF3B EIF4G1 EIF5B EPB41L4B F13A1 F5 FABP4
FAM168B FANCA FBXO11 FBXW7 FGFR1 FGFR3 FLG FZD2 G0S2 G6PD GABRE GNA11 GNAS GOLGA8A GPATCH8 GPC3 GPR87 GPX3 GRB14 GSTA1 HAL HUWE1 IFT122 IGFBP2 IL1RN
INA INAVA ISL1 JAK1 KIF14 KLF4 KRT1 KRT14 KRT16 KRT17 KRT5 LAMB3 LCE2B MAEA MAGED1 MAN2C1 MAOB MAP3K9 MATN2 ME1 MECOM MED14 MET METTL22 MGLL
MYH11 MYLK NBPF10 NCOA6 NEFH NEFM NFATC3 NINL NOTCH3 NPIPA1 NPTX2 NSG1 NUAK1 NXN OFD1 OLFM4 PAK1 PALLD PARP6 PAX5 PCLO PDGFC PER3 PI3 PI4KA
PILRB PKP1 PLA1A PLCB3 PLTP PLXNA1 PLXNB2 PLXND1 PNKP PNMA1 POU4F1 PPL PPP1R13B PRAME PRKD2 PRPF8 PRSS21 PRSS3 PTGIS PTH2R PYGL RALBP1 RASA4 RELB RGL2
RHCG ROBO1 RPN2 RTN1 RUNX3 S100A2 S100P SCAND1 SEC16A SEMA3C SERPINB3 SERPINB4 SERPINB5 SERPINB7 SF3A1 SFN SFTPA2 SGSM2 SIDT2 SLAMF1 SLC37A4 SLC38A1 SLC7A1 SMARCA1 SMARCC2
SMC1A SNAP25 SNRNP200 SPARCL1 SPG7 SPINK1 SPRR1A SPRR1B STAT6 STK26 STK39 SULT1C2 SV2B SYNM SYT1 TBC1D16 TBL1X TCERG1 TCFL5 THOC2 TM4SF4 TNIP1 TNPO3 TPSAB1 TRAF3
TRRAP TSPAN8 TSPYL5 TTC39A TTI1 TUBG1 UBA1 UBR4 UCHL1 UPF3B USP7 USP9X VCP VWF WNK1 YBX3 ZNF185 ZNF750
